# CRCGN014_HEPG2_3H:G18

Organism: Homo sapiens
Source: Harmonizome dataset Carcinogenome Chemical Perturbation Carcinogenicity Signatures
Set type: small molecule perturbation
Association: gene-small molecule perturbation associations by differential expression of gene following small molecule perturbation
Measurement: gene expression by L1000 assay

acetohexamide 20.96 um perturbation at 3 h in HEPG2 (Carcinogenome)

Increased expression (24):
CCL2, NUDT9, INPP4B, IKBKE, EPHB2, DYNLT3, HERC6, AMDHD2, PLSCR3, ST3GAL5, CXCL2, BZW2, MLLT11, HOXA10, TREM1, CRTAP, ATP11B, STXBP2, ZNF589, ABCC5, STIMATE, LOC122526780, PLCG1, SLC2A6

Decreased expression (22):
CCNB2 PCNA ZNF586 CCDC86 COG2 C2CD5 FAIM CD320 PCCB YTHDF1 RPS4Y1 DERA TRIB3 DHRS7 TLE1 NR2F6 DNMT1 VAT1 LOC124907782 NGRN NUSAP1 ACLY
